Organism: Homo sapiens
Source: Harmonizome dataset LINCS L1000 CMAP Signatures of Differentially Expressed Genes for Small Molecules
Set type: small molecule perturbation
Association: gene-small molecule associations by differential expression of gene following small molecule perturbation
Measurement: gene expression by L1000 assay

Increased expression (50):
NOTCH2NLA, TMEM45A, PLTP, IGKC, KLK10, RAB20, KRT6B, IER3, DEFB1, DDIT4, EGR1, H2BC5, H2AC6, NIBAN1, HES1, ATF3, SLIT2, GPM6B, BTG2, COL11A1, ALDH1A3, EGR3, CDH11, CCN1, IGKV4-1,
RND3, CHIC2, BNIP3L, CXCL14, OLFM4, IGL, LEF1, MXI1, TPD52, CLEC2B, CPM, CXCL8, SERPINE1, SORD, CTSB, PRELP, CAPN2, FOSL1, LAPTM4B, JUN, HMOX1, TXNIP, AQP3, JUNB, 1060P11.3

Decreased expression (17):
- APOA1 (apolipoprotein A1)
- BASP1 (brain abundant membrane attached signal protein 1)
- BEX1 (brain expressed X-linked 1)
- CPS1 (carbamoyl-phosphate synthase 1)
- EIF2S3 (eukaryotic translation initiation factor 2 subunit gamma)
- GGA2 (golgi associated, gamma adaptin ear containing, ARF binding protein 2)
- HSPA1A (heat shock protein family A (Hsp70) member 1A)
- HSPH1 (heat shock protein family H (Hsp110) member 1)
- LAP3 (leucine aminopeptidase 3)
- LMO2 (LIM domain only 2)
- MAP4K4 (mitogen-activated protein kinase kinase kinase kinase 4)
- MS4A1 (membrane spanning 4-domains A1)
- MYRF (myelin regulatory factor)
- NTS (neurotensin)
- PCOLCE2 (procollagen C-endopeptidase enhancer 2)
- SERPINA1 (serpin family A member 1)
- TNNT1 (troponin T1, slow skeletal type)

Set: BRD-K38634661_-666_HEPG2_6.0_h_10.0_um
